Organism: Homo sapiens
Source: Enrichr library SysMyo Muscle Gene Sets
Set type: genes differentially expressed in disease samples or models against controls
Resource: http://sys-myo.rhcloud.com/

Down-regulated or lower (181):
UBE2Q1, SLC25A32, RPL22L1, AC053503.12, SPIRE1, BAX, BFAR, BOD1, USP10, OSTM1, ING1, NAXE, EXOSC5, POLR3D, SSNA1, ALG2, DEDD2, TCIM, PRPF4, TTI2, TOR1B, NNMT, TMEM258, HEATR3, HYAL2,
IL6R, BYSL, CCDC86, BCL7B, SHQ1, JMJD6, WHAMM, DUS3L, PXK, PNP, SIX2, IRAK1, TP53RK, NR2C2AP, INTS15, LRP12, STC1, STRA13, AKIRIN1, PITPNA, TRMT1, NOP16, CEBPD, COPE, C9orf40,
PCGF1, CCNQ, CARS1, SLC10A3, DNAJB9, SF3B5, GLUL, RCC1, PDE12, DDX39A, DDIT4, SPCS3, RNF113A, RPL10L, FBXO6, CISH, NR1H2, TOX4P1, NUPR1, SELENOS, SEH1L, MPLKIP, UBXN6, B4GALT5, SNN,
SVIP, EDEM2, FTSJ1, YARS1, GPN2, RSBN1, GMPPA, IFRD2, ZNF622, IMP4, MPDU1, SOD2, ISG20, FLAD1, PSMG4, PPP1CA, SGPP1, CHTF8, TMBIM1, ARL8B, ODC1, CDK2AP2, AUP1, SMNDC1, BANP,
APOLD1, ADPRS, NPC1, CIB1, ZNHIT2, SAP30, DNAJC12, SMPD2, SELENOM, ZDHHC16, S100A8, PIM3, MAD2L2, TRIM63, MLX, EMC8, GLRX, PHLDA2, POMGNT1, KICS2, PFDN6, FAM216A, NOP14, SLBP, S100A9,
FEM1B, C19orf53, POLE4, METTL22, SLPI, GFUS, NEU1, PDE4D, MED20, MYG1, MTFR1, MIEN1, CENPBD2P, FKBP4, SLC22A3, GPR146, PPP4C, UTP14A, HINFP, CIAO2B, GSTP1, H2BC10, TAF5, BLVRB, ZNHIT1,
PSME3, HNRNPAB, GPX3, ACOX1, TTI1, CYP4B1, PHF5A, CBFB, S100A12, VPS37A, ZNF641, IL15RA, SLC22A5, PSMC3IP, LBP, SLC25A38, ELL2, TSC22D3, YWHAH, NANS, TXNL4B, RHOG, TMEM140, JTB, MRPL24,
CEP76, YRDC, C8orf33, SPG21, MED30, RMC1

Gene set: MGS598 Human old skel muscle myotonic dystrophy type 1 v healthy GSE7014
Study: GSE7014
